Set: BRD-K15865132
Species: Homo sapiens
Database: Harmonizome dataset LINCS L1000 CMAP Chemical Perturbation Consensus Signatures
Set type: small molecule perturbation
Association: gene-small molecule associations by differential expression of gene following small molecule perturbation
Measurement: gene expression by L1000 assay

Increased expression (2):
SIRT3, PSIP1

Decreased expression (3):
TUBB6, GOLT1B, COG7
